Organism: Homo sapiens
Source: CM4AI KOLF21J CRISPRi Gene Perturbation Atlas, Harmonizome

Up-regulated genes (254):
FAM209B, SYCE3, ANKEF1, CCDC198, STYXL2, GMFG, APOB, CRH, CLEC1A, ANXA8, ANAPC10, RIIAD1, EPHA4, CHMP4B, TLR1, WDR87, CFAP74, VSIR, ALDH3B1, TUBB8, SDR39U1, DRC7, CCT5, CDH5, SMIM47,
MORC4, PPOX, CFH, C11orf86, SPINK6, VGLL2, ZNF134, FGF17, DNAAF6, TRIM60, CD80, MOBP, CATSPERH, ARMCX1, C11orf65, SLC39A3, CHRNA10, TYROBP, COL5A3, CCDC121, SLK, IP6K2, MLN, PDZD8, CCR10,
CLK2, ASMTL, HBA2, CFAP141, KCNIP3, PLOD1, IFITM10, HPR, RHCG, PDHA1, ZDHHC11B, SLC12A3, KLF1, MDFIC2, MAGIX, HBZ, ASCL2, ASAH2, TSPAN19, KCNT1, TNNI3K, ADAM12, EXOSC3, CX3CR1, RETNLB,
NLRC3, SNX15, WASHC5, MANSC1, CBLN2, LMX1B, CLDN34, DNAH8, PREX1, RAB40AL, OR2L2, PTPRC, NCF1, TREML1, CNKSR3, FAM90A1, PKDREJ, EIF2B5, LARP4, RBP4, GSTA1, RGR, PCGF2, NFXL1, SVEP1,
FAM187B, NR0B1, GART, NMUR2, HNF1B, CNTN6, ZNF618, LIMS3, COX6A2, COX7B2, GCM1, NXF1, CFAP99, PRKAR1B, STRIT1, TIPE2, BTG2, MATN2, TAS2R30, CD8A, CLNK, ADGRG3, GGT5, CRIP1, LRRC8C,
NKRF, SIX2, GBX2, PRSS55, GNAT3, GALNT5, ANKRD1, CLDN14, NAPSA, POU4F3, AHSG, ELK4, SAMTOR, CDH19, CFAP276, IFT52, TREM2, NOL9, GRAPL, PIMREG, PRAM1, SIDT1, NEK1, CTRB1, ISM2,
SF3A2, SERF1A, CELF3, PSTPIP1, EPX, GJA3, C1orf53, GPR37L1, ABCA4, MFAP4, CX3CL1, TRPV5, CPZ, GDF9, TAS2R60, CYP4A11, TBC1D22B, TUBA4B, KANK2, SSTR1, ANKZF1, DYDC1, OSBPL3, MRPS14, TRMT6,
MIOX, EVC2, TFRC, SEZ6L, MON1A, ACTR2, EFCAB3, CDC20B, MT4, FCER2, TMPRSS5, AKR7L, F2, ZNF705A, CRYBB3, CYP2D6, RAD51AP2, USP43, SECTM1, ZEB2, CYP3A4, FBXW7, DRC5, COX4I2, CCR6,
PCYT2, LIPJ, COXFA4, GRIN2D, CELSR2, DOK5, PCDHGA11, PDE6C, SMIM40, SZRD1, ANKRD45, TRIM29, SNRPE, F5, SLC26A3, PARP3, ASCL1, OR51M1, KLK5, CARD6, ZNF16, CXCL16, DDN, PLCD4, HHLA2,
SLC22A25, EP400, MROH6, RGPD5, PIGS, MVD, HES5, ATP4B, FOXD4L5, SCIMP, C8orf74, TLR7, MYO1A, ZNF747, C1QTNF7, FCN3, ASB10, MAP1LC3A, OR7C1, MEX3A, SCN8A, STARD6, ISLR, CSRNP1, MARK4,
GASK1A, TMPRSS6, SLC45A2, DPPA2

Silenced gene: MAP10
